# acepromazine-6832

Organism: Homo sapiens
Source: Harmonizome dataset CMAP Signatures of Differentially Expressed Genes for Small Molecules
Set type: small molecule perturbation
Association: gene-small molecule associations by differential expression of gene following small molecule perturbation
Measurement: gene expression by microarray

Increased expression (99):
PEX16 MEF2D DEFB126 IGSF6 DDX17 CD3D B3GNT4 NKX2-1 HRH4 DUSP4 SLC1A7 MOCS1 PPP3R1 PRB1 APOE APOM SLC2A3 MEG3 EXOSC1 SLC25A16 FBXL7 PTGER2 HMOX1 MID1 AHNAK2
PTAFR NOX1 EMCN NOD2 ADAMTS5 NFIB ALDH7A1 ZCCHC24 SOX12 TMEM63A SULT1E1 FZD10 LILRB3 PDCD6 JUN ZNF230 NOP16 HTR1D INPP5J DNAI2 BCKDHB PTPN1 ATP9A SERPINA5 ALDOB
DDX28 HROB MDM2 SH3BP2 PIP PIP5K1A H4C5 RBFOX1 SRPK2 ITPK1 KANSL1L TPSG1 CFAP69 RPL23AP32 CTNS GREB1 FGFBP1 ARTN PRR34 VIPR1 H1-4 SLC35E2A ZNF440 SLC2A5 NT5M
KCNMB1 ZNF862 GPR39 INSIG1 SERGEF FBXO41 EHD2 BAX MST1 SH2D2A TFPI PDLIM5 ZNF532 NCR2 ALDH3A1 PPP4R4 TCP11L1 IL11 PBX2 KLK7 MED16 COL4A1 SLC35D1 DNAJC28

Decreased expression (97):
NPFFR1, IL17RA, ATAD5, STEAP3, SUZ12P1, SULT2B1, DYRK3, IFIT1, DNAJC7, ADCY6, MVP, STAG3L1, ACSF2, PARP16, POLR1B, RIN1, TUBA3C, EFNA3, ARC, ZNF276, PRRG4, SLC4A1AP, ARPIN, XPNPEP3, RBM41,
WDR46, LY6D, DNA2, GNG4, TIMM50, RHOBTB2, ULBP2, IP6K2, CCDC186, FADD, ALPK1, AHR, GINS4, XRCC2, DIP2A, HLA-J, VGF, WDR76, FGF23, PRR4, CSAD, ARRB1, RALGPS2, CBX8, CDK3,
FBXW12, TAOK1, GFOD1, GUSBP3, PHEX, ZNF611, TEP1, PODXL2, LHX6, ERN2, EHHADH, DOC2A, XK, TRMT2B, HDAC11, CCDC15, CYP2R1, TICAM1, PADI3, KLHL27, TGFBRAP1, RFWD3, RNASEL, PPP5C, FBXO46,
PPFIA3, ZNF160, ZNF721, DHX35, ANKFY1, OSMR, ADAM15, ZNF652, ERCC4, NES, ANXA6, SSR3, GNL3LP1, POLR2J2, CD82, CEP72, POM121, ANKS1A, GTF2H3, METRN, CARHSP1, PHACTR4
